Gene set: BRD-K85402309_dovitinib_BT20_3_h_0.04_um
Species: Homo sapiens
Database: Harmonizome dataset LINCS L1000 CMAP Signatures of Differentially Expressed Genes for Small Molecules
Set type: small molecule perturbation
Association: gene-small molecule associations by differential expression of gene following small molecule perturbation
Measurement: gene expression by L1000 assay

Increased expression (31):
1060P11.3, AKR1C3, ALDH1A1, ATP2B1, CADM1, CDKN1B, CEBPD, CNN3, CX3CR1, DEPP1, DMD, ENC1, FKBP11, GLUL, GZMB, HCAR3, IRS2, KCTD12, LEPR, LYN, MAN1A1, MMD, PDZD2, PRKAR2B, QKI,
SERPINA1, SERPINA3, SLC4A4, TBL1X, TMT1A, TSPAN13

Decreased expression (25):
ALCAM CD44 CXCL14 DDX3Y DKK1 DUSP4 DUSP5 ECM1 FOSL1 GATA3 GLIPR1 HBEGF ID1 IER3 IGFBP6 LAPTM4B LPAR1 MAFF MALL NT5E P3H2 PLAC8 PODXL RAB25 RPS4Y1
